Organism: Homo sapiens
Source: Enrichr library Disease Perturbations from GEO
Set type: genes differentially expressed in disease samples or models against controls
Resource: http://www.ncbi.nlm.nih.gov/geo/

Up-regulated or higher (311):
A4GNT, AADAC, ABCC3, ABHD2, ACER2, ACSL5, ADAM28, ADGRE5, ADH1C, ADH4, ADH6, AFAP1-AS1, AGR2, AGR3, AKR7L, ALDH1A1, ALDOB, ANG, ANKS4B, ANO5, ANPEP, ANTXR2, ANXA10, ANXA4, AP2B1,
APOL1, ARFGEF3, ARHGAP26, ARHGAP42, ARHGEF38, ARL14, ARPC1B, ATP2A3, ATP2C2, ATP7B, AZGP1, BCAS1, BCL2L15, BIRC3, BPIFB1, BTNL8, C12orf75, C6orf58, C9orf152, CA1, CA2, CA8, CADPS2, CALML4, CAPN13,
CAPN9, CATSPERB, CCDC68, CCL28, CCSER1, CDC42BPA, CDH17, CDHR2, CEMIP2, CENPV, CERS2, CES3, CFB, CFTR, CHKA, CHST5, CLCA1, CLDN18, CLIC6, CLMN, CLRN3, CLU, CMBL, CPD, CPS1,
CREB3L1, CTSE, CTSS, CXCL2, CYSTM1, DAPK1, DAZ2, DAZ3, DDX60, DDX60L, DGKD, DMBT1, DOCK5, DPP4, EDEM3, ELAPOR1, ENC1, EPCAM, EPS8, EPS8L3, ERN2, F5, FABP1, FABP2, FAM177B,
FAR2, FAT1, FBP1, FCGBP, FER1L4, FER1L6, FLRT3, FMO5, FMOD, FNDC3B, FUT8, FUT9, GALC, GALM, GALNT4, GALNT6, GALNT7, GCNT1, GCNT3, GDA, GKN1, GKN2, GOLIM4, GOLM1, GPA33,
GPR160, GPRC5B, GRAMD1B, GSDMB, GUCY2C, HEPH, HGD, HHIP, HHLA2, HID1, HKDC1, HMGCS2, HNF1A-AS1, HNF1B, HNF4G, HOXB5, HOXB6, HOXC10, HSD17B11, HSD17B2, IFI27, IFI6, IGF2BP2, IGHD, IGKC,
IGLJ3, IL17RB, IL2RG, IQGAP2, IRF8, ITM2C, JCHAIN, KCNE3, KCNK5, KCTD14, KDELR3, KRT20, KRT8, LAMC2, LGALS4, LIMA1, LIPF, LOC388022, LRRC31, LRRC66, LUM, LYN, LYZ, MAN1A1, MAP3K13,
MEP1A, MEP1B, MET, MICAL2, MIR192, MIR622, MISP, MLPH, MMP1, MMP7, MRAP2, MSMB, MST1R, MUC13, MUC17, MUC3B, MUC6, MYO1A, MYRFL, NAPEPLD, NECTIN3, NEK6, NMUR2, NOSTRIN, NPNT,
NT5E, OLFM4, PBLD, PDIA5, PDK4, PDZK1, PGC, PGM2L1, PIGR, PIK3R3, PIP5K1B, PIWIL4, PKP2, PLA2G10, PLA2G2A, PLAAT3, PLAAT4, PLCB4, PLCE1, PLCH1, PLEKHS1, PLS1, POSTN, PPARG, PRKCA,
PRO2012, PROM1, PRR15L, PRTFDC1, PSORS1C3, PTGER2, PTPRH, PTPRJ, PTPRK, RANBP17, RASSF6, REG4, REP15, REPS2, RETREG1, RGS2, RHOBTB1, RHOU, RHPN2, RNF128, SCCPDH, SCFV, SEL1L3, SELENBP1, SEMA3C,
SERPINA1, SERPINA3, SGK2, SI, SLC12A2, SLC17A4, SLC26A3, SLC28A2, SLC39A14, SLC40A1, SLC41A2, SLC44A4, SLC4A4, SLC5A1, SLC6A14, SLC6A20, SLC7A7, SLC9A1, SLC9A2, SPINK1, ST6GAL1, STS, SULT1B1, SULT1C2, SYCP2,
SYTL2, TBC1D8B, TCF7L2, TENT5C, TFF1, TFF2, TIMP1, TLN2, TM4SF20, TM4SF4, TMC5, TMC7, TMEM176A, TMEM63A, TMEM97, TMPRSS15, TMPRSS3, TNIK, TOX, TOX3, TRIM31, TRPA1, TSPAN1, TSPAN15, TSPAN3,
TSPAN8, UGT2B15, UGT2B7, UGT8, USH1C, VCAN, VIL1, VNN1, VPS13C, VSIG1, VTCN1

Down-regulated or lower (289):
A2ML1, ABLIM3, ABTB3, ACP3, ADH7, AHNAK2, AIF1L, ALDH3A1, ALDH3B2, ALOX12, ANKRD20A11P, ANKRD20A2P, ANKRD20A3P, ANKRD20A5P, ANKRD20A8P, ANKRD20A9P, ANKRD35, ANKRD37, ANXA1, ANXA8, AQP3, ARHGAP10, ARK2N, ARLN, ATP12A,
ATP13A4, ATP6V0A4, ATP6V1C2, BARX2, BBOX1, BCL11A, BEX4, BLVRA, BNC1, BNIP3, BNIPL, CAB39L, CAPNS2, CD109, CDA, CERS3, CERS4, CES1, CFAP20DC, CGNL1, CIMAP2, CLCA2, CLCA4, CLDN17, CLIC3,
CLIP4, CNFN, CNN3, CPA4, CRABP2, CRCT1, CRISP3, CRNN, CRYAB, CRYBG1, CSTA, CSTB, CTTNBP2, CWH43, CXCR2, CYP2E1, CYP4B1, CYP4F22, CYP7B1, DAPL1, DAPP1, DENND2C, DIO2, DKK1, DMKN,
DOCK9, DSC2, DSC3, DSG1, DSG3, DSP, DUOX1, DUSP14, DUSP5, DYNAP, ECM1, EHD3, ELL2, ELOVL4, EMP1, ENDOU, EPGN, EPHX3, EREG, ERO1A, ETNK2, EVPL, FABP5P3, FAM25A, FAT2,
FGFBP1, FLG, FMO2, FRMD6, GABRE, GBP6, GJB2, GJB5, GJB6, GLTP, GNA15, GPNMB, GPR15LG, GPR87, GPX3, GRHL1, GRHL3, GRPEL2, GSDMC, GYS2, HCAR3, HILPDA, HOPX, HSPB8, HYCC1,
IGFL1, IKZF2, IL12A, IL18, IL1A, IL1RN, IL20RB, IL36A, IVL, KLF8, KLK12, KLK13, KPRP, KRT1, KRT13, KRT15, KRT16, KRT16P3, KRT24, KRT4, KRT5, KRT6A, KRT6B, KRT6C, KRT78,
LGALS7B, LOC441178, LPAR3, LPIN1, LRRK2, LY6D, LYPD3, MAB21L3, MAB21L4, MAL, MIR205HG, MIR224, MPP7, MREG, MUC15, MUC21, MXD1, NABP1, NAGK, NCCRP1, NIBAN2, NMU, NPR3, NUCB2, OGFRL1,
PADI1, PADI3, PAIP2B, PALMD, PARD6G, PAX9, PDZD2, PERP, PGD, PGLYRP3, PHLDA1, PI3, PIM1, PKP1, PLXDC2, PMAIP1, PNLIPRP3, PPL, PPP1R3C, PPP2R2C, PRDM1, PRKAA2, PRKCH, PRSS27, PTN,
PTPN13, PYGL, RAB38, RAET1E, RANBP9, RBP7, RHCG, RNASE7, RND3, RNF217, RORA, RPSA2, RRAGD, S100A12, S100A14, S100A16, S100A2, S100A8, S100A9, SACK1A, SAMD9, SASH1, SBSN, SCEL, SCNN1B,
SDR9C7, SERPINB11, SERPINB12, SERPINB13, SERPINB2, SERPINB3, SERPINB4, SERPINB9P1, SFN, SLC10A6, SLC16A6, SLC16A7, SLC1A3, SLC24A3, SLC39A2, SLC7A2, SLC9A9, SLURP1, SNORD116-21, SOX2, SPINK5, SPINK7, SPRR1A, SPRR1B, SPRR2A,
SPRR2B, SPRR2E, SPRR3, SPTBN2, SRPX2, SULT2B1, SUSD4, SYT14P1, TACSTD2, TCP11L2, TFAP2C, TGM1, TGM3, TIAM1, TMEM154, TMEM40, TMEM79, TMPRSS11A, TMPRSS11B, TMPRSS11D, TMPRSS11E, TMPRSS11F, TP53AIP1, TP63, TPD52L1,
TPRG1, TRIM29, TRIP10, TTC9, UPK1A, VLDLR, VSIG10L, VSNL1, XG, YOD1, ZNF185, ZNF426, ZNF431, ZNF750

Gene list: Barrett's esophagus DOID-9206 human GSE34619 sample 596
Study: GSE34619
